Gene list: CPC006 SKM1 6H-BRD-K05649647-20.0
Species: Homo sapiens
Database: Enrichr library LINCS L1000 Chem Pert
Set type: genes differentially expressed after treatment with a drug or compound
Resource: https://clue.io/

Up-regulated or higher (97):
ABCD3, ADCY2, ADH5, AKAP13, ASCL2, ASRGL1, ATP2B3, ATP2C1, ATP6V1E1, BIRC5, BMP8A, BTF3P11, C2CD5, C5, CASKIN2, CCL25, CCND2, CDC14A, CDH3, CDHR1, CEP76, CHST5, CLIP1, COL8A2, CPD,
CRAT, CRBN, CRTAP, DAPK1, DCAF10, DEFB1, DKFZP434A062, DNAJC6, DRD2, DYNC2LI1, EI24, ERBIN, ERLIN1, EXOSC4, FAM149B1, FAM153A, GDI2, GPHN, GRK6, IDUA, IL27RA, IMPG1, IREB2, IRS4, JUN,
KIF5C, LSM14A, MAIP1, MLEC, MNAT1, MPZL1, NALF1, NEMP1, NPRL2, NR0B1, NRP2, NTRK2, NUDT7, PAX4, PHKA1, PLXDC1, PPP1CA, PRKAG2, PRX, PTGDR, PTMA, PTPRJ, RNASEH2A, RPL31, RSU1,
SIGLEC8, SLC25A13, SLC29A1, SLC4A4, SMYD3, SNCA, SPICE1, SRGN, SSBP2, SSTR3, TBC1D1, TCP11L1, TJAP1, TRAM2, TRAPPC3, TRIM13, TXNRD1, UBQLN2, VEGFA, WFDC8, XPNPEP1, XPNPEP2

Down-regulated or lower (81):
- CHMP6 (charged multivesicular body protein 6)
- C11orf71 (chromosome 11 open reading frame 71)
- DSG2 (desmoglein 2)
- APMAP (adipocyte plasma membrane associated protein)
- ATP2A3 (ATPase sarcoplasmic/endoplasmic reticulum Ca2+ transporting 3)
- ADSS2 (adenylosuccinate synthase 2)
- BZW1 (basic leucine zipper and W2 domains 1)
- CCND3 (cyclin D3)
- DNAJC1 (DnaJ heat shock protein family (Hsp40) member C1)
- COL11A2 (collagen type XI alpha 2 chain)
- BCAN (brevican)
- BCLAF1 (BCL2 associated transcription factor 1)
- AHCYL2 (adenosylhomocysteinase like 2)
- TSPAN6 (tetraspanin 6)
- ACYP2 (acylphosphatase 2)
- EN1 (engrailed homeobox 1)
- C6orf62 (chromosome 6 open reading frame 62)
- CTNNA1 (catenin alpha 1)
- DBR1 (debranching RNA lariats 1)
- FNBP1 (formin binding protein 1)
- ZXDC (ZXD family zinc finger C)
- TJP1 (tight junction protein 1)
- KNOP1 (lysine rich nucleolar protein 1)
- TICAM1 (TIR domain containing adaptor molecule 1)
- EML3 (EMAP like 3)
- ARHGAP33 (Rho GTPase activating protein 33)
- PRCP (prolylcarboxypeptidase)
- BHMT2 (betaine--homocysteine S-methyltransferase 2)
- HBB (hemoglobin subunit beta)
- FGFR2 (fibroblast growth factor receptor 2)
- BCAT1 (branched chain amino acid transaminase 1)
- ZNF451 (zinc finger protein 451)
- ANKRD36BP2 (ankyrin repeat domain 36B pseudogene 2)
- SMNDC1 (survival motor neuron domain containing 1)
- ARHGAP28 (Rho GTPase activating protein 28)
- RECK (reversion inducing cysteine rich protein with kazal motifs)
- HFE (homeostatic iron regulator)
- RFX5 (regulatory factor X5)
- CCDC59 (coiled-coil domain containing 59)
- RGS10 (regulator of G protein signaling 10)
- ALDH6A1 (aldehyde dehydrogenase 6 family member A1)
- LHX1 (LIM homeobox 1)
- PIK3C3 (phosphatidylinositol 3-kinase catalytic subunit type 3)
- APOA1 (apolipoprotein A1)
- CA12 (carbonic anhydrase 12)
- NFE2L2 (NFE2 like bZIP transcription factor 2)
- ATP5MJ (ATP synthase membrane subunit j)
- HLA-DRA (major histocompatibility complex, class II, DR alpha)
- DNPH1 (2'-deoxynucleoside 5'-phosphate N-hydrolase 1)
- LSR (lipolysis stimulated lipoprotein receptor)
- DEPDC5 (DEP domain containing 5, GATOR1 subcomplex subunit)
- CEP135 (centrosomal protein 135)
- ADAM3A (ADAM metallopeptidase domain 3A (pseudogene))
- H4C4 (H4 clustered histone 4)
- GRAMD1C (GRAM domain containing 1C)
- ZNF148 (zinc finger protein 148)
- CCNF (cyclin F)
- BATF (basic leucine zipper ATF-like transcription factor)
- BCL7A (BAF chromatin remodeling complex subunit BCL7A)
- NIPSNAP1 (nipsnap homolog 1)
- LMF2 (lipase maturation factor 2)
- MELK (maternal embryonic leucine zipper kinase)
- GLP2R (glucagon like peptide 2 receptor)
- AAK1 (AP2 associated kinase 1)
- ACAA1 (acetyl-CoA acyltransferase 1)
- CDC14B (cell division cycle 14B)
- SLC35F6 (solute carrier family 35 member F6)
- ZWILCH (zwilch kinetochore protein)
- CENPS (centromere protein S)
- CLSTN1 (calsyntenin 1)
- HADHA (hydroxyacyl-CoA dehydrogenase trifunctional multienzyme complex subunit alpha)
- ANXA11 (annexin A11)
- FMO2 (flavin containing dimethylaniline monoxygenase 2)
- HSPH1 (heat shock protein family H (Hsp110) member 1)
- RAI14 (retinoic acid induced 14)
- CENPC (centromere protein C)
- ESRRA (estrogen related receptor alpha)
- MTCL1 (microtubule crosslinking factor 1)
- ELP5 (elongator acetyltransferase complex subunit 5)
- ICAM3 (intercellular adhesion molecule 3)
- CD8B (CD8 subunit beta)
